Organism: Homo sapiens
Source: Harmonizome dataset NIBR DRUG-seq U2OS MoA Box Gene Expression Profiles
Set type: drug perturbation
Association: gene-drug perturbation associations by differential expression of gene following drug perturbation
Measurement: gene expression by RNA-seq

Increased expression (7):
- RPS10-NUDT3 (RPS10-NUDT3 readthrough)
- POU4F3 (POU class 4 homeobox 3)
- THOC6 (THO complex subunit 6)
- TKTL1 (transketolase like 1)
- LSM7 (LSM7 homolog, U6 small nuclear RNA and mRNA degradation associated)
- MPPED1 (metallophosphoesterase domain containing 1)
- RPL41 (ribosomal protein L41)

Decreased expression (2):
- RPL11 (ribosomal protein L11)
- NFKBIA (NFKB inhibitor alpha)

Gene list: CB-40-DA30_0.1uM
Dose=0.1uM, (5-Chloro-6-((6-methylpyridin-3-yl)amino)pyridin-3-yl)-((2R)-2-ethylpiperidin-1-yl)methanone, mgluR5 Antagonists targeting GRM5 (Novartis, 23725699)
Link: https://pubchem.ncbi.nlm.nih.gov/compound/23725699
